Organism: Homo sapiens
Source: Enrichr library LINCS L1000 Chem Pert
Set type: genes differentially expressed after treatment with a drug or compound
Resource: https://clue.io/

Up-regulated or higher (40):
ACTG2, AMIGO2, CA2, CBS, CD55, CEP57, CHAC1, CLC, CXADR, CXCL10, CXCL11, CXCL9, DDIT4, DENND1B, EPS8, FAM30A, GREM1, HES1, HMGCS1, HMOX1, HOPX, HOXB6, HSPA6, ID2, IDO1,
INSIG1, KCNMA1, KRT23, LDLR, NFIL3, PPL, RGS1, SCYL3, SLC38A2, SNX11, TNFAIP6, TOB1, TRIB3, TSC22D3, WDR7

Down-regulated or lower (36):
ADD3, AGT, AK4, ALDH1A2, APOD, CCN2, CKAP4, CSGALNACT1, CXCL1, CXCL8, CYBA, CYP1B1, DKK1, DLD, DLST, FASTKD5, FBLN5, GLIPR1, HLA-DRA, JUN, KCNJ16, KRT14, MYC, NAP1L1, NPC2,
NTRK2, PEX11A, PRAME, PRPF4, PTHLH, RNASET2, SACS, SPOCK1, SRGN, TCN1, UGCG

Gene set: LJP006 LNCAP 3H-HG-6-64-01-10
